Organism: Homo sapiens
Source: Enrichr library LINCS L1000 Chem Pert
Set type: genes differentially expressed after treatment with a drug or compound
Resource: https://clue.io/

Up-regulated or higher (73):
ABI2, ADAM28, AK2, ANKRD10, ARHGAP12, ARIH1, ATF7IP2, BATF, BTF3P11, CACYBP, CASP6, CBFA2T2, CBLL1, CCNA2, CD4, CD8B, CHIC2, CHRDL1, CLCNKB, CLPX, COX7A2, COX7B, CRISP3, CYP2E1, CYTH1,
DCAF11, DNAJC9, DSG2, DST, DTL, EP400, EPS8L1, FN1, FOSL2, FZD9, GAL, GMNN, GNB5, GPR12, HIGD2A, IER3IP1, IGHM, ISYNA1, ITGA10, KDM4A, KIDINS220, KRT4, NAXD, NOTCH1, NR4A3,
P4HA2, PCNA, PID1, PKP3, PPFIBP2, PPIA, PPP1R12B, PPP2R3B, PROS1, PRRC2A, PTGER4, PTK2B, SNCA, TANC2, TAX1BP1, TBC1D1, TCTA, TG, TNK2, TRAM2, TRIM13, ULK2, ZNF492

Down-regulated or lower (43):
- DR1 (down-regulator of transcription 1)
- LINC01565 (long independently transcribed non-coding RNA 1565)
- HLA-DMA (major histocompatibility complex, class II, DM alpha)
- RFX5 (regulatory factor X5)
- EDDM3B (epididymal protein 3B)
- KYAT3 (kynurenine aminotransferase 3)
- APC2 (APC regulator of Wnt signaling pathway 2)
- PTPN1 (protein tyrosine phosphatase non-receptor type 1)
- ATG3 (autophagy related 3)
- ASPH (aspartate beta-hydroxylase)
- SLC2A6 (solute carrier family 2 member 6)
- CLDN7 (claudin 7)
- HMGCS1 (3-hydroxy-3-methylglutaryl-CoA synthase 1)
- DEPDC1 (DEP domain containing 1)
- EIF2S2 (eukaryotic translation initiation factor 2 subunit beta)
- IKBKB (inhibitor of nuclear factor kappa B kinase subunit beta)
- DTNA (dystrobrevin alpha)
- ARHGAP22 (Rho GTPase activating protein 22)
- CADM1 (cell adhesion molecule 1)
- ZNF10 (zinc finger protein 10)
- ARHGAP19 (Rho GTPase activating protein 19)
- DNAI2 (dynein axonemal intermediate chain 2)
- GPR65 (G protein-coupled receptor 65)
- CDC40 (cell division cycle 40)
- EIF5B (eukaryotic translation initiation factor 5B)
- BTN2A2 (butyrophilin subfamily 2 member A2)
- DOCK5 (dedicator of cytokinesis 5)
- SH3BP5 (SH3 domain binding protein 5)
- ADM (adrenomedullin)
- ATP2C1 (ATPase secretory pathway Ca2+ transporting 1)
- DKK3 (dickkopf Wnt signaling pathway inhibitor 3)
- NOLC1 (nucleolar and coiled-body phosphoprotein 1)
- CACNB1 (calcium voltage-gated channel auxiliary subunit beta 1)
- ARHGAP25 (Rho GTPase activating protein 25)
- ATP4A (ATPase H+/K+ transporting subunit alpha)
- ANXA11 (annexin A11)
- CMA1 (chymase 1)
- GAPDH (glyceraldehyde-3-phosphate dehydrogenase)
- PRR5 (proline rich 5)
- SNHG20 (small nucleolar RNA host gene 20)
- FGF5 (fibroblast growth factor 5)
- ME2 (malic enzyme 2)
- DRAM1 (DNA damage regulated autophagy modulator 1)

Gene set: CPC006 HA1E 24H-vx-680-10.0
